Bafilomycin A1
Homo sapiens, Harmonizome dataset DeepCoverMOA Drug Mechanisms of Action

The most used of the bafilomycins, a family of toxic macrolide antibiotics derived from Streptomyces griseus. (Chemical Entities of Biological Interest Ontology, CHEBI_22689)

Link: https://pubchem.ncbi.nlm.nih.gov/compound/6436223
Set type: drug perturbation
Association: gene-small molecule associations by differential expression of gene following small molecule perturbation
Measurement: protein expression by mass spectrometry

High expression (99):
ADM FN1 PCSK9 ANGPTL4 TMEM59 LAPTM4A NDFIP1 ITM2B STC2 FGB ITM2C TNFRSF10D LDLR FGA APLP2 AREG TIMP2 SCD MSMO1 FGFBP1 LOXL2 GINM1 BHLHE40 MFGE8 CLSTN1
SPINT2 APP HMGCS1 IGFBP6 B4GALT5 HGFAC FDFT1 TIMP1 LPIN1 OSMR SERPINE1 PFKFB4 MVK MAP1LC3B2 JAG1 IDI1 SQLE EREG PLOD2 IFNGR1 GJB3 CLU SLC38A2 RNF149 HSD17B7
ALDOC UGCG FGFR4 ACSS2 DHCR7 GRN JUN COL12A1 TAX1BP1 KDM3A LRP10 NCOA4 IGFBP2 PTPRS HS3ST1 NRP1 TNFRSF21 F2RL1 SDC4 LRP8 ACAT2 SEMA7A DHCR24 SEMA4B VCAN
SERINC1 HS6ST2 CLDND1 ISG20 ELF3 PAH UNC5B PLAU FAT1 ZDHHC9 FDPS RAET1G SERPINE2 LRIG3 GDF15 NBR1 SERINC3 SC5D FGFR1 CST3 INPP5J P4HA1 GAS6 F2R

Low expression (98):
NTHL1 ODC1 FDX1 MUTYH MSX1 G2E3 CDKN3 PSRC1 FADS3 PRELID1 ID1 DDX11 TFAP4 CDCA7 NAGA CDT1 MAGEA2 SDE2 CCNG1 LIAS ZNRF1 SIRT3 H1-2 CISD3 PLIN2
VCF1 TPM2 CYP24A1 UROS FECH NDUFV2 CDC20 FTH1 PPT1 POLE CIAO3 BNIP2 OBI1 PRELID3B HES1 DES PARPBP METTL17 TMEM102 PAQR7 CCDC85B DRC4 CDC25B DPP7 CPVL
CDK5RAP1 RBIS MRFAP1 DZIP3 POLR3G CCNF NAPEPLD TTC12 CTSZ TBC1D30 RNF138 ZNF580 AEN GPX1 CCDC14 NDUFS8 CGNL1 CETN3 VIM EID2 CUEDC2 PLD6 EPDR1 IVNS1ABP ELP3
NDUFA2 AFTPH AMD1 SLC25A39 ATF7IP FUCA1 CENPE HOXA7 MSX2 POLD1 SCPEP1 HEXA DPH1 WASHC3 OTUD5 PPRC1 SPC24 TPM4 FBXL6 SNAP23 UCK1 GLB1 SYTL3
